BRD-A02481876_Importazole_VCAP_24.0_h_60.0_um
Homo sapiens, Harmonizome dataset LINCS L1000 CMAP Signatures of Differentially Expressed Genes for Small Molecules

Set type: small molecule perturbation
Association: gene-small molecule associations by differential expression of gene following small molecule perturbation
Measurement: gene expression by L1000 assay

Increased expression (99):
- DDIT4 (DNA damage inducible transcript 4)
- DNAJB2 (DnaJ heat shock protein family (Hsp40) member B2)
- GLUL (glutamate-ammonia ligase)
- ABHD4 (abhydrolase domain containing 4, N-acyl phospholipase B)
- ATP6V1D (ATPase H+ transporting V1 subunit D)
- CALCOCO1 (calcium binding and coiled-coil domain 1)
- TIMP1 (TIMP metallopeptidase inhibitor 1)
- HMGCS1 (3-hydroxy-3-methylglutaryl-CoA synthase 1)
- HMGCS2 (3-hydroxy-3-methylglutaryl-CoA synthase 2)
- ALDH2 (aldehyde dehydrogenase 2 family member)
- GDI1 (GDP dissociation inhibitor 1)
- SLC7A7 (solute carrier family 7 member 7)
- PBX1 (PBX homeobox 1)
- STK38L (serine/threonine kinase 38 like)
- IRF9 (interferon regulatory factor 9)
- TSC22D3 (TSC22 domain family member 3)
- DDIT3 (DNA damage inducible transcript 3)
- IGKV4-1 (immunoglobulin kappa variable 4-1)
- SPINK1 (serine peptidase inhibitor Kazal type 1)
- EMP1 (epithelial membrane protein 1)
- CCN2 (cellular communication network factor 2)
- POGK (pogo transposable element derived with KRAB domain)
- CD24 (CD24 molecule)
- RELB (RELB proto-oncogene, NF-kB subunit)
- BTG2 (BTG anti-proliferation factor 2)
- OLFML2A (olfactomedin like 2A)
- RCBTB2 (RCC1 and BTB domain containing protein 2)
- IGHD (immunoglobulin heavy constant delta)
- IGKC (immunoglobulin kappa constant)
- IFITM1 (interferon induced transmembrane protein 1)
- TPP1 (tripeptidyl peptidase 1)
- ADM (adrenomedullin)
- LMO4 (LIM domain only 4)
- NUPR1 (nuclear protein 1, transcriptional regulator)
- GEM (GTP binding protein overexpressed in skeletal muscle)
- 1060P11.3
- PEA15 (proliferation and apoptosis adaptor protein 15)
- MT1E (metallothionein 1E)
- CEBPB (CCAAT enhancer binding protein beta)
- EPAS1 (endothelial PAS domain protein 1)
- MMP12 (matrix metallopeptidase 12)
- FRY (FRY microtubule binding protein)
- TF (transferrin)
- CRISPLD2 (cysteine rich secretory protein LCCL domain containing 2)
- CAPG (capping actin protein, gelsolin like)
- SLC38A1 (solute carrier family 38 member 1)
- CHI3L1 (chitinase 3 like 1)
- TGFBI (transforming growth factor beta induced)
- ENO2 (enolase 2)
- BTG1 (BTG anti-proliferation factor 1)
- RASSF2 (Ras association domain family member 2)
- PLPP3 (phospholipid phosphatase 3)
- HLA-C (major histocompatibility complex, class I, C)
- HLA-A (major histocompatibility complex, class I, A)
- MT1M (metallothionein 1M)
- FOXO3 (forkhead box O3)
- CEBPG (CCAAT enhancer binding protein gamma)
- GLA (galactosidase alpha)
- EXT1 (exostosin glycosyltransferase 1)
- SRD5A1 (steroid 5 alpha-reductase 1)
- HLA-B (major histocompatibility complex, class I, B)
- ARHGEF2 (Rho/Rac guanine nucleotide exchange factor 2)
- HSPA6 (heat shock protein family A (Hsp70) member 6)
- VEGFA (vascular endothelial growth factor A)
- IFI27 (interferon alpha inducible protein 27)
- RGCC (regulator of cell cycle)
- IGHM (immunoglobulin heavy constant mu)
- CEBPA (CCAAT enhancer binding protein alpha)
- ALDOC (aldolase, fructose-bisphosphate C)
- AARS1 (alanyl-tRNA synthetase 1)
- ERBB4 (erb-b2 receptor tyrosine kinase 4)
- ZFP36L1 (ZFP36 like 1 zinc finger CCCH-type)
- CYP1B1 (cytochrome P450 family 1 subfamily B member 1)
- GAS6 (growth arrest specific 6)
- LST1 (leukocyte specific transcript 1)
- SERINC3 (serine incorporator 3)
- DUSP3 (dual specificity phosphatase 3)
- COL11A1 (collagen type XI alpha 1 chain)
- MTMR11 (myotubularin related protein 11)
- INPP1 (inositol polyphosphate-1-phosphatase)
- SCGB2A2 (secretoglobin family 2A member 2)
- MTHFD2 (methylenetetrahydrofolate dehydrogenase (NADP+ dependent) 2, methenyltetrahydrofolate cyclohydrolase)
- IGL (immunoglobulin lambda locus)
- NIBAN1 (niban apoptosis regulator 1)
- ARMCX1 (armadillo repeat containing X-linked 1)
- CTDSP2 (CTD small phosphatase 2)
- CD9 (CD9 molecule)
- SLC38A2 (solute carrier family 38 member 2)
- VAMP1 (vesicle associated membrane protein 1)
- HOMER3 (homer scaffold protein 3)
- PLVAP (plasmalemma vesicle associated protein)
- S100A13 (S100 calcium binding protein A13)
- KLHL24 (kelch like family member 24)
- DEPP1 (DEPP autophagy regulator 1)
- SOX4 (SRY-box transcription factor 4)
- ALOX5 (arachidonate 5-lipoxygenase)
- EFHD1 (EF-hand domain family member D1)
- GPM6B (glycoprotein M6B)
- CSRNP2 (cysteine and serine rich nuclear protein 2)

Decreased expression (134):
- ABCC4 (ATP binding cassette subfamily C member 4 (PEL blood group))
- ACAT1 (acetyl-CoA acetyltransferase 1)
- ADCY1 (adenylate cyclase 1)
- AKAP7 (A-kinase anchoring protein 7)
- AMD1 (adenosylmethionine decarboxylase 1)
- ANAPC1 (anaphase promoting complex subunit 1)
- ASAH1 (N-acylsphingosine amidohydrolase 1)
- ASCC3 (activating signal cointegrator 1 complex subunit 3)
- ATP1B3 (ATPase Na+/K+ transporting subunit beta 3)
- ATP5MC3 (ATP synthase membrane subunit c locus 3)
- ATP5MJ (ATP synthase membrane subunit j)
- BCLAF1 (BCL2 associated transcription factor 1)
- BDH1 (3-hydroxybutyrate dehydrogenase 1)
- BLMH (bleomycin hydrolase)
- BUB1 (BUB1 mitotic checkpoint serine/threonine kinase)
- CASP7 (caspase 7)
- CCL19 (C-C motif chemokine ligand 19)
- CCNA2 (cyclin A2)
- CENPE (centromere protein E)
- CFI (complement factor I)
- CHEK2 (checkpoint kinase 2)
- CKS2 (CDC28 protein kinase regulatory subunit 2)
- COBLL1 (cordon-bleu WH2 repeat protein like 1)
- CSGALNACT1 (chondroitin sulfate N-acetylgalactosaminyltransferase 1)
- CTPS1 (CTP synthase 1)
- CXCL14 (C-X-C motif chemokine ligand 14)
- DCXR (dicarbonyl and L-xylulose reductase)
- DDX10 (DEAD-box helicase 10)
- DEGS1 (delta 4-desaturase, sphingolipid 1)
- DHRS11 (dehydrogenase/reductase 11)
- DLC1 (DLC1 Rho GTPase activating protein)
- DLGAP5 (DLG associated protein 5)
- DMAC2L (distal membrane arm assembly component 2 like)
- DNAJC12 (DnaJ heat shock protein family (Hsp40) member C12)
- EFEMP1 (EGF-like fibulin extracellular matrix protein 1)
- EIF4E (eukaryotic translation initiation factor 4E)
- EIF5A (eukaryotic translation initiation factor 5A)
- ENDOD1 (endonuclease domain containing 1)
- ETFB (electron transfer flavoprotein subunit beta)
- EVL (Enah/Vasp-like)
- EXOSC4 (exosome component 4)
- FABP1 (fatty acid binding protein 1)
- FAS (Fas cell surface death receptor)
- GALNT11 (polypeptide N-acetylgalactosaminyltransferase 11)
- GHR (growth hormone receptor)
- GRSF1 (G-rich RNA sequence binding factor 1)
- HMMR (hyaluronan mediated motility receptor)
- HNRNPA3 (heterogeneous nuclear ribonucleoprotein A3)
- HOMER2 (homer scaffold protein 2)
- HPRT1 (hypoxanthine phosphoribosyltransferase 1)
- HSPA8 (heat shock protein family A (Hsp70) member 8)
- IFRD2 (interferon related developmental regulator 2)
- IGF1R (insulin like growth factor 1 receptor)
- IGLL1 (immunoglobulin lambda like polypeptide 1)
- JPT1 (Jupiter microtubule associated homolog 1)
- KIF14 (kinesin family member 14)
- KIF5C (kinesin family member 5C)
- KPNA2 (karyopherin subunit alpha 2)
- LAMA3 (laminin subunit alpha 3)
- LEF1 (lymphoid enhancer binding factor 1)
- LIMS1 (LIM zinc finger domain containing 1)
- LOC100505650
- LSM4 (LSM4 homolog, U6 small nuclear RNA and mRNA degradation associated)
- MAOB (monoamine oxidase B)
- MAP7 (microtubule associated protein 7)
- MAST2 (microtubule associated serine/threonine kinase 2)
- MBNL1 (muscleblind like splicing regulator 1)
- MELK (maternal embryonic leucine zipper kinase)
- MGST2 (microsomal glutathione S-transferase 2)
- MPC2 (mitochondrial pyruvate carrier 2)
- MRPL12 (mitochondrial ribosomal protein L12)
- MRPL23 (mitochondrial ribosomal protein L23)
- MRPL3 (mitochondrial ribosomal protein L3)
- MRPS16 (mitochondrial ribosomal protein S16)
- MRPS33 (mitochondrial ribosomal protein S33)
- MYC (MYC proto-oncogene, bHLH transcription factor)
- MYCBP (MYC binding protein)
- NAA15 (N-alpha-acetyltransferase 15, NatA auxiliary subunit)
- NCALD (neurocalcin delta)
- NDUFB2 (NADH:ubiquinone oxidoreductase subunit B2)
- NDUFB6 (NADH:ubiquinone oxidoreductase subunit B6)
- NDUFC1 (NADH:ubiquinone oxidoreductase subunit C1)
- NME1 (NME/NM23 nucleoside diphosphate kinase 1)
- NME4 (NME/NM23 nucleoside diphosphate kinase 4)
- NMU (neuromedin U)
- NPM1 (nucleophosmin 1)
- NR2F2 (nuclear receptor subfamily 2 group F member 2)
- OGFOD3 (2-oxoglutarate and iron dependent oxygenase domain containing 3)
- OXCT1 (3-oxoacid CoA-transferase 1)
- PAICS (phosphoribosylaminoimidazole carboxylase and phosphoribosylaminoimidazolesuccinocarboxamide synthase)
- PAM (peptidylglycine alpha-amidating monooxygenase)
- PBK (PDZ binding kinase)
- PCCB (propionyl-CoA carboxylase subunit beta)
- PCLAF (PCNA clamp associated factor)
- PCOLCE2 (procollagen C-endopeptidase enhancer 2)
- PDZRN3 (PDZ domain containing ring finger 3)
- PIGP (phosphatidylinositol glycan anchor biosynthesis class P)
- PLA2G2A (phospholipase A2 group IIA)
- PLK1 (polo like kinase 1)
- PPA1 (inorganic pyrophosphatase 1)
- PRDX2 (peroxiredoxin 2)
- PRDX4 (peroxiredoxin 4)
- PSD3 (pleckstrin and Sec7 domain containing 3)
- PSMA3 (proteasome 20S subunit alpha 3)
- RHOBTB3 (Rho related BTB domain containing 3)
- RPS21 (ribosomal protein S21)
- SCARB1 (scavenger receptor class B member 1)
- SKIC8 (SKI8 subunit of superkiller complex)
- SKP1 (S-phase kinase associated protein 1)
- SLC26A2 (solute carrier family 26 member 2)
- SLC27A2 (solute carrier family 27 member 2)
- SLIRP (SRA stem-loop interacting RNA binding protein)
- SMARCA4 (SWI/SNF related BAF chromatin remodeling complex subunit ATPase 4)
- SMC4 (structural maintenance of chromosomes 4)
- SMS (spermine synthase)
- SNRPD1 (small nuclear ribonucleoprotein D1 polypeptide)
- SORD (sorbitol dehydrogenase)
- SPINK2 (serine peptidase inhibitor Kazal type 2)
- SSBP1 (single stranded DNA binding protein 1)
- ST7 (suppression of tumorigenicity 7)
- STK39 (serine/threonine kinase 39)
- TARP (TCR gamma alternate reading frame protein)
- TBC1D4 (TBC1 domain family member 4)
- TCF4 (transcription factor 4)
- TIMM13 (translocase of inner mitochondrial membrane 13)
- TRIM14 (tripartite motif containing 14)
- TRIM24 (tripartite motif containing 24)
- TRIP13 (thyroid hormone receptor interactor 13)
- TSPAN8 (tetraspanin 8)
- TUSC3 (tumor suppressor candidate 3)
- TXN (thioredoxin)
- UBXN8 (UBX domain protein 8)
- UCHL3 (ubiquitin C-terminal hydrolase L3)
- UXS1 (UDP-glucuronate decarboxylase 1)
